Gene set: Omeprazole_NCI-H460
Species: Homo sapiens
Database: Harmonizome dataset Tahoe Therapeutics Tahoe 100M Perturbation Atlas
Description: Omeprazole perturbation in NCI-H460 cell line (Tahoe Therapeutics)
Set type: drug perturbation
Association: gene-drug perturbation associations by differential expression of gene following drug perturbation
Measurement: gene expression by RNA-seq

Increased expression (100):
- FN1 (fibronectin 1)
- ASPH (aspartate beta-hydroxylase)
- HSP90B1 (heat shock protein 90 beta family member 1)
- EFNA5 (ephrin A5)
- CDH11 (cadherin 11)
- NAMPT (nicotinamide phosphoribosyltransferase)
- MYOF (myoferlin)
- CANX (calnexin)
- CXCL8 (C-X-C motif chemokine ligand 8)
- TXNRD1 (thioredoxin reductase 1)
- ELL2 (elongation factor for RNA polymerase II 2)
- PM20D1 (peptidase M20 domain containing 1)
- SPTBN1 (spectrin beta, non-erythrocytic 1)
- TRIO (trio Rho guanine nucleotide exchange factor)
- IGFBP3 (insulin like growth factor binding protein 3)
- LIMCH1 (LIM and calponin homology domains 1)
- HSP90AB1 (heat shock protein 90 alpha family class B member 1)
- NEK7 (NIMA related kinase 7)
- RASSF8 (Ras association domain family member 8)
- HSPA5 (heat shock protein family A (Hsp70) member 5)
- EPB41L3 (erythrocyte membrane protein band 4.1 like 3)
- GDA (guanine deaminase)
- FNDC3B (fibronectin type III domain containing 3B)
- NRCAM (neuronal cell adhesion molecule)
- PSD3 (pleckstrin and Sec7 domain containing 3)
- TGFBR1 (transforming growth factor beta receptor 1)
- KYNU (kynureninase)
- BZW1 (basic leucine zipper and W2 domains 1)
- DYNC1H1 (dynein cytoplasmic 1 heavy chain 1)
- PGK1 (phosphoglycerate kinase 1)
- ERRFI1 (ERBB receptor feedback inhibitor 1)
- PJA2 (praja ring finger ubiquitin ligase 2)
- MCL1 (MCL1 apoptosis regulator, BCL2 family member)
- GBE1 (1,4-alpha-glucan branching enzyme 1)
- LDHA (lactate dehydrogenase A)
- COL5A2 (collagen type V alpha 2 chain)
- TOP2A (DNA topoisomerase II alpha)
- SLC39A8 (solute carrier family 39 member 8)
- PCBP3 (poly(rC) binding protein 3)
- CTSC (cathepsin C)
- CENPF (centromere protein F)
- SPAG9 (sperm associated antigen 9)
- ITGB1 (integrin subunit beta 1)
- ESYT2 (extended synaptotagmin 2)
- TMX4 (thioredoxin related transmembrane protein 4)
- SAMD4A (sterile alpha motif domain containing 4A)
- COL8A1 (collagen type VIII alpha 1 chain)
- SEMA3A (semaphorin 3A)
- ANXA1 (annexin A1)
- LAMA1 (laminin subunit alpha 1)
- SERPINB2 (serpin family B member 2)
- BIRC6 (baculoviral IAP repeat containing 6)
- MGAT5 (alpha-1,6-mannosylglycoprotein 6-beta-N-acetylglucosaminyltransferase)
- OGA (O-GlcNAcase)
- DST (dystonin)
- EZR (ezrin)
- PDIA3 (protein disulfide isomerase family A member 3)
- TBC1D8 (TBC1 domain family member 8)
- CRIM1 (cysteine rich transmembrane BMP regulator 1)
- LAMC1 (laminin subunit gamma 1)
- PABPC1 (poly(A) binding protein cytoplasmic 1)
- SOD2 (superoxide dismutase 2)
- FAM13A (family with sequence similarity 13 member A)
- USP9X (ubiquitin specific peptidase 9 X-linked)
- ZEB2 (zinc finger E-box binding homeobox 2)
- ERO1A (endoplasmic reticulum oxidoreductase 1 alpha)
- DGKD (diacylglycerol kinase delta)
- CD109 (CD109 molecule)
- PCBP2 (poly(rC) binding protein 2)
- DCBLD2 (discoidin, CUB and LCCL domain containing 2)
- ASPM (assembly factor for spindle microtubules)
- ITPRID2 (ITPR interacting domain containing 2)
- HELZ (helicase with zinc finger)
- HNRNPA2B1 (heterogeneous nuclear ribonucleoprotein A2/B1)
- APLP2 (amyloid beta precursor like protein 2)
- ANXA2 (annexin A2)
- RTN4 (reticulon 4)
- COPA (coat protein complex I subunit alpha)
- SLC2A3 (solute carrier family 2 member 3)
- ENO1 (enolase 1)
- PDIA6 (protein disulfide isomerase family A member 6)
- NUP58 (nucleoporin 58)
- BRWD3 (bromodomain and WD repeat domain containing 3)
- NCOA7 (nuclear receptor coactivator 7)
- MKI67 (marker of proliferation Ki-67)
- HSPD1 (heat shock protein family D (Hsp60) member 1)
- DDX3Y (DEAD-box helicase 3 Y-linked)
- SUCO (SUN domain containing ossification factor)
- TFPI2 (tissue factor pathway inhibitor 2)
- GPRC5A (G protein-coupled receptor class C group 5 member A)
- CUL4B (cullin 4B)
- NBAS (NBAS subunit of NRZ tethering complex)
- GRAMD1B (GRAM domain containing 1B)
- PPFIBP1 (PPFIB scaffold protein 1)
- NPAS2 (neuronal PAS domain protein 2)
- IGF2BP3 (insulin like growth factor 2 mRNA binding protein 3)
- LMAN1 (lectin, mannose binding 1)
- FLNB (filamin B)
- PTGR1 (prostaglandin reductase 1)
- ATP13A3 (ATPase 13A3)

Decreased expression (100):
CD55, TMSB10, RPS6, VIM, TPT1, RPLP1, RPL37A, RPS19, RPL26, RPS12, FTL, PTMA, RPS8, PDE3A, RPL31, RPL35A, PDE4D, CDH13, RPL12, RPL23, RPS3, RPS24, RPS27, DPP10, RPLP2,
RPL19, PITPNC1, RPL36, RPL9, RPS23, RPL36A, RPL34, RPS14, RPL37, RPS29, RPL7A, RPS27A, RPS17, RPS25, RPL35, RPS16, NALF1, RPS21, SOX4, RPL11, IMMP2L, HLA-B, RPL5, RPS13, RPL18,
RPL38, ADAMTS6, RPL27, TTC28, PTPRM, DHRSX, PLCB1, ADGRD1, ASTN2, RACK1, RPL28, MAML3, WARS1, RPS4X, RPLP0, RPL17-C18orf32, RPL32, S100A6, AGAP1, AUTS2, LSAMP, P3H2, RPS5, RPS11, TENM3,
RPL13A, RPS10, HERC4, MT2A, CYP1B1, RPL30, CUX1, TIMP1, ADARB2, ACTG1, RPL27A, ATP5F1E, HSP90AA1, RPS28, RAD51B, SVIL, RANBP17, PCDH9, PRKN, ISG15, MGST1, RPL8, SOX6, HLA-A, RPS15
